Organism: Homo sapiens
Source: Enrichr library Sciplex Drug Perturbation Signatures 2025
Set type: genes differentially expressed after treatment with a drug or compound
Resource: https://jaspar.elixir.no/

Up-regulated or higher (498):
DNMT1, PSMA7, ATP8B1, DDB2, PTMA, TOB1, SYNE2, HERC4, TRIM28, AURKA, TAOK1, CENPB, SRRM2, PKM, MDM2, RSL1D1, CBX5, GATAD2A, CALR, PGRMC1, PLEKHH2, GNAS, KHDRBS1, SLC20A1, PCMT1,
METAP2, SS18L1, ACTR10, COBLL1, ATP6V0B, PARD3, FANCC, XRN2, EDC3, MORF4L2, UBE2G2, ASPM, FLNA, ZFHX3, SLC6A4, SSR1, EEF1A2, SIPA1L3, YME1L1, NFIB, MAP4K3, HSPD1, ZSWIM5, ABTB2, CLSPN,
XPO1, CDC42BPB, COA1, EIF4G1, XKR6, ZNF217, LIMS1, BCL2L1, CCT5, SPTBN1, SGMS1, SIK3, H2AZ1, MAP2K2, NHERF1, EIF4G3, CPT1A, ANKRD50, ASAP2, EIF4G2, ANKRD46, AGR2, SLC4A2, DOCK5, FREM2,
NFATC2, B3GAT3, DDX17, UBE3C, DLG1, LRRC58, MYO1E, XRN1, CRYBG1, CLSTN2, ATAD2, DLGAP5, STIP1, PHTF1, PITPNA, KIAA0232, PLCB1, LRPAP1, IRF3, GAREM1, MED12L, CUX1, PCBP3, FAM234A, EEF1D,
SNTB2, PHACTR2, RNF114, TUBB, ARPC1B, BARD1, FANCA, DENND5B, CNOT11, UBTD2, TGOLN2, YWHAQ, SMAD2, PCLO, DDHD1, DNAJC1, PITRM1, MZT2A, BAZ2A, GABPB2, ARPC2, EPCAM, BMAL2, NCOR2, DCTN1,
PGR, GAB2, RAB7A, NELFCD, PPP1R10, TBK1, VEZF1, TBL1X, PTPN11, CCT3, RRM2, KDELR1, CAPNS1, RPL6, SSH2, ILF3, NAA38, XRCC5, ELL, ANKRD26, BSG, MRPL19, RRBP1, HIP1, MKI67,
NUCKS1, RABL6, PSMB5, TBCA, SMYD3, CHN1, GAPDH, PSME4, NR3C1, MPP2, HIPK2, CYRIB, RAPGEF5, ASAP1, ENAH, PLXNB2, CDK12, ZNF280D, SETX, SSBP2, TTC3, RPL7A, KIF16B, PAPOLA, H3-3B,
SLC39A11, LOXL2, SQSTM1, PPDPF, RAI1, SFSWAP, FGF12, DHX29, BAIAP2L1, SLC7A2, NT5C2, NRG3, RAB31, RUNDC1, ACLY, EZH2, ARID1A, PIK3CB, PTPRG, PTK2, RNF213, HELZ, TAF3, SFMBT2, FTH1,
BRCC3, GRINA, MAP7, RPL35, CALM1, DYNC1H1, DIP2B, FBXL5, EPB41L5, FBXO42, PCSK6, TUBB4B, LAMP2, CENPF, FAF1, ZNF638, PSMD6, DTNA, NDUFB9, PLOD3, ARFGEF1, ABR, CCAR1, SSR2, CLDN7,
SRPK2, GNB1, ALG3, PTPRA, NFX1, BTBD9, CLU, KANSL1, ABHD12, ATP5F1D, THRB, DHDDS, TPX2, HLCS, RPL5, ELAVL1, CTDSPL, CDC42, RDX, SPTAN1, RPL37A, BRAF, NRF1, TOP6BL, CTBP2,
RPS9, GOLGA2, RPL30, HELLS, EHMT1, STXBP5, GPC6, MYO1D, UBE4A, IP6K1, RBM3, LIN52, ZYG11B, DEPDC1B, PIP4K2A, ABL2, MNAT1, KIAA1549, PTTG1IP, WDFY2, CLTC, PLEC, ZMYM4, MAST4, SETD2,
FBXW4, BMPR1A, CEP350, RBMS1, TSC22D2, DNAAF2, PKP4, BEND7, YWHAE, APPBP2, LDLRAD4, MACF1, GMPS, BAZ1A, IPO9, RAB10, APBB2, SDHA, PRRC2C, UBC, DMD, DLG5, NEBL, CYTH1, MRM2,
FBXO34, BRD4, LMNB1, ROCK2, LOC112694756, ZNF398, RAB1A, PPIA, EPB41L2, CCNE2, GPATCH2, PPP2R1A, OSBPL10, PFN1, RAB3D, EIF5B, TIMM9, MRPL13, SPINT2, GABPB1, GNGT1, TRIM33, TSC22D1, TUBA1B, MYO9A,
RPS2, MED13L, DHX57, BRD2, VAPB, TKT, WNK1, ZFAND3, DSTYK, BRCA2, POTEF, PPP2R2C, HNRNPA2B1, LGALS12, LYPD6, ACAP2, EEF2K, TNRC6C, POU2F1, ACTG1, ASF1B, USP32, ATP5F1E, VPS13A, IDI1,
DNAJC13, PBX3, HDLBP, EEF2, CD2AP, PTPRS, TNPO1, KARS1, DDAH1, HSP90AB1, DGKH, CKAP5, PDE8A, PRMT1, ROBO1, TPR, ARID2, TMPO, TCF20, GSR, LARP1, LSR, CTSD, MGST1, RREB1,
TPD52L1, CHD1L, CNKSR3, DAG1, PPP6R3, DIP2C, REV3L, CTTN, FRMD5, HNRNPK, SLCO3A1, DCP2, PPP2CB, FIS1, FAM177A1, SDK1, KHSRP, DTNB, GRB2, CHD4, TAF4, PABPC1, HERC2, HSP90AA1, ATP5MF,
UBE2R2, BTBD7, CNNM2, CAP1, PPP3CA, PSMA4, PSMD4, GPHN, TRPC4AP, MBNL1, CDC25C, MB21D2, BRI3BP, PRC1, CYP1B1, CREBBP, NRP1, EIF4EBP2, TMOD3, EMC3, ALG12, USP6NL, PXDN, PRKCA, TPI1,
DCTN2, FNDC3B, SYT1, PSMD13, ACTR2, BCAS3, RPS5, ERC1, PPIB, H2AZ2, PRR14L, PHACTR4, KIF15, RPL28, PRKDC, PHC3, CFAP97D1, EP300, PUS7, ERC2, IMMP2L, CCNI, DEK, ZXDC, CRTAP,
PDIA6, PLEKHB2, MAP4, SUMO2, HMGB1, MED13, BMP7, USP13, HNRNPAB, RANBP10, MELK, UGGT1, RPSA, ADAMTS19, YWHAB, CSRP1, TAOK2, YWHAZ, DCAF7, HDGFL3, PTDSS1, LRCH3, MTMR6, ANLN, SLC25A29,
PIP5K1A, CYB561, HINT1, NOS1AP, KIFC1, MTOR, EXT1, NCAPG2, SPIDR, RACK1, TPM3, CMSS1, ATP1B1, LRIF1, KIF5B, ANK3, MBD5, PRR11, COL12A1, MPG, SMAD3, SFXN5, SET

Down-regulated or lower (499):
ABAT, ABHD2, ACBD3, ACIN1, ADAR, ADD1, ADGRG6, ADGRL1, AGO4, AGPAT3, AHCYL2, AHNAK, AK3, AKAP10, AKAP8L, AKAP9, ALCAM, ANKFY1, ANKIB1, ANKRD27, AOPEP, APOD, ARB2A, ARHGAP26, ARID4B,
ARIH1, ARL15, ATOSA, ATRNL1, ATXN3, ATXN7L1, B4GALT1, BACE2, BBX, BCAS4, BCLAF1, BIRC6, BMPR2, BRCA1, BRD3, BRIP1, BRWD1, BTRC, C1QTNF6, CARHSP1, CAV1, CBR4, CCDC125, CCDC47, CCDC57,
CCDC92, CCSER1, CDIN1, CDK13, CDV3, CELSR1, CELSR2, CEMIP2, CEP95, CERCAM, CERT1, CHD6, CHD9, CHST15, CLIC4, CLPTM1, CMTM8, CNOT1, COL4A5, COP1, COPA, COPE, COX6C, CPA6, CPEB3,
CRADD, CREBRF, CSNK1D, CST3, CTNNA1, CTNND2, CUL1, CXXC5, DCAF10, DCDC2, DDOST, DEPTOR, DHCR24, DHX40, DIAPH2, DIPK2A, DKC1, DNA2, DNAJB6, DNAJC22, DNAJC3, DNASE2, DOCK1, DRC4, DSCAM,
DSG2, DSPP, DSTN, DYNC2I1, ECE1, ECI1, EDF1, EEIG1, EIF2AK2, EIF3M, ELAPOR1, ELOF1, ELOVL6, EMP2, ENOSF1, ENSA, EPC2, EPHA4, EPS15, EPS15L1, ERBB3, ERBIN, ERP44, ESCO1, ESR1,
EVL, EXOC4, FAM120B, FAM13B, FAM174B, FBP1, FBXL20, FBXW11, FCHSD2, FGF13, FHIT, FKBP3, FMN1, FNBP1, FNIP1, FOXK1, FOXO1, FOXO3, FOXP1, FRK, FUS, FXYD3, GALNT10, GATA3, GATAD2B,
GATC, GCC2, GFM2, GID8, GIPC1, GNS, GOLGB1, GPATCH8, GREB1, GREB1L, GRID1, GRN, GSE1, GSPT1, GTF2IRD1, H2BC5, H6PD, HEATR1, HECTD4, HECW2, HELZ2, HERC6, HIVEP3, HLA-E, HMCN1,
HNRNPF, HNRNPLL, HNRNPM, HOMER2, HRNR, HS3ST3A1, HSBP1, HSPB1, IFI27, IFI6, IFITM3, IGF1R, IGFBP5, IL17RA, IMMT, INPP4B, IQANK1, IRS1, ISG15, ITFG1, ITGB1, ITM2B, ITPA, ITPRID2, JADE3,
JUP, KAZN, KCND3, KCNK1, KCNK5, KCTD3, KDM2B, KDM5B, KHDC4, KIAA0513, KIAA1671, KIAA1958, KPNA6, KRT18, KRT19, KTN1, LAPTM4A, LARGE1, LDLR, LGALS3, LITAF, LNPEP, LOC102724023, LRBA, LRP1B,
LRRC37A3, LSM14A, LUZP1, MACC1, MACROD1, MACROD2, MAL2, MALRD1, MAML3, MAP2K5, MAP3K1, MAP3K3, MARCHF1, MARCHF7, MARK3, MBOAT7, MBTD1, MBTPS1, MCFD2, MECP2, MFN1, MICU2, MIDEAS, MIOS, MIPEP,
MIPOL1, MIS18BP1, MLPH, MMAB, MMS22L, MORC3, MPHOSPH8, MPP7, MREG, MRTFA, MSH2, MYADM, MYO6, MYOF, N4BP2L2, NALF1, NAV2, NBDY, NBEA, NBPF19, NCKAP1, NCKAP5, NCOR1, NDUFS5, NECAB1,
NEMF, NEO1, NHP2, NIBAN2, NIN, NINL, NLK, NMD3, NOP56, NPNT, NR2F2, NR6A1, NRDE2, NRIP1, NT5DC3, NUCB2, OAS3, OGA, OTUD4, PACS1, PACSIN2, PAN3, PARD6B, PARN, PARP14,
PARP9, PATJ, PAWR, PBX1, PCED1B, PCNP, PDS5A, PDS5B, PERP, PHYKPL, PI4KA, PIEZO1, PLXDC2, PMEPA1, PNISR, PPCDC, PPFIA1, PPM1B, PPM1D, PPM1H, PPP1R12A, PPP1R13B, PPP1R21, PPP2R5E, PPP6R1,
PREX1, PRICKLE2, PRKAG2, PRKCSH, PRLR, PROC, PRTG, PRXL2A, R3HDM1, RABEP1, RABEPK, RAD51B, RAD9A, RALGAPA1, RAP1B, RAPGEF2, RARA, RBL1, RBM12B, RBM33, RBM47, RC3H2, RERE, RERG, RFX7,
RHBDD2, RHPN2, RIGI, RILPL1, RIN2, RMND1, RMND5B, RNASEH1, RNF138, RNF150, RNGTT, RPL18, RPL27A, RPL29, RPL34, RPRD2, RPS11, RPS18, RPS19, RPS21, RPS25, RPS27, RPS28, RSF1, RSRP1,
RTN3, RTN4, RTN4RL1, RUFY2, S100A13, SAP30BP, SASH1, SATB2, SCAPER, SCD, SCUBE2, SEMA3C, SENP5, SENP6, SEPTIN7, SERINC1, SERINC3, SERINC5, SERPINA2, SFXN2, SGPP1, SH3BP5, SIL1, SIN3A, SKIL,
SLC1A5, SLC24A3, SLC2A10, SLC35E1, SLC35E3, SLC38A1, SLC4A7, SLC9A7, SLF1, SMIM14, SMIM44, SMURF2, SORT1, SPATS2L, SPOP, SPTSSB, SRGAP1, ST6GALNAC2, ST8SIA6, STAT6, SULF2, SUMF1, SUPT6H, SVIL, SYNGAP1,
TANC2, TAPBP, TBL1XR1, TCERG1, TEAD1, TENM3, TET2, TFDP2, TFF1, TFF3, TFRC, THEM4, THOC2, THSD4, TJP1, TLK2, TMCC1, TMEM127, TMEM150C, TMEM164, TMEM165, TMEM248, TMEM260, TMEM64, TNK2,
TNKS2, TOM1L2, TOP1, TOR1AIP2, TRIM56, TRIR, TRPM7, TSC1, TSTD1, TTC17, TTC28, UBE2B, UBE2E1, UBE2H, UBE3A, UBE4B, UBR2, UGDH, USP3, USP4, UTRN, VAV2, VCL, VGLL4, VKORC1L1,
VMP1, VPS13C, WASHC2A, WIPI2, WSB1, WWC3, XBP1, XPR1, XYLT1, YES1, YJU2B, ZBTB35, ZBTB4, ZC3H14, ZDHHC20, ZFYVE21, ZFYVE28, ZMYM2, ZMYND8, ZNF277, ZNF500, ZNF804B, ZNF839, ZRANB3

Gene list: MCF7 CELECOXIB 1ΜM 24H
